# CGS-20625

Organism: Homo sapiens
Source: Enrichr library LINCS L1000 Chem Pert Consensus Sigs
Set type: genes differentially expressed after treatment with a drug or compound
Resource: https://maayanlab.cloud/sigcom-lincs/#/Download

Up-regulated or higher (248):
A2M, ABCC5, ACKR3, ADD2, ADH5, ADIRF, ADM, AKR7A2, AKR7A3, AQP3, ARNT2, ATAD2, BMPR1A, BTBD3, C1QA, C1QB, C1QBP, CA12, CA2, CADM1, CAMSAP2, CANT1, CAPRIN2, CAST, CCNA2,
CCNB2, CCNE1, CCNE2, CCNF, CCT2, CD163, CD36, CDC20, CDC25A, CDC7, CDCA4, CDK1, CDKN2A, CDKN2C, CEBPD, CENPF, CENPX, CHD1L, CHEK2, CHN1, CIAO3, CIT, CKB, CNIH4, CNN3,
CNOT7, COL3A1, CPE, CREB1, CRKL, CSE1L, CXCL10, CXCL14, CXCL9, DDX11, DDX47, DHRS11, DHRS2, DLC1, DNAJB6, DNM1L, DNMT1, DPYSL3, EGLN3, EPHB2, ESPL1, EXO1, FAM13A, FANCI, FCGBP,
FGFR2, FGFR3, FGL2, FKBP4, FOXF2, FRZB, FST, FZD10, GAREM1, GATM, GBP1, GBP2, GCG, GINS2, GNAS, GNMT, GRK5, GTPBP8, GUCY1A1, HELLS, HIC2, HILPDA, HMBS, HMGB2, HOXA5,
HSPA4, HSPA6, ID1, IFRD2, IGFBP5, IMP3, INAVA, INHBB, IPO9, ITM2C, JCHAIN, KRAS, KRT13, KRT19, KRT8, L1CAM, LCMT2, LIMCH1, LMNB1, LMO2, LOXL2, LPAR2, LRIG1, LRRC17, LSM5,
LXN, LYZ, MAGEA1, MAGEA12, MAGEA3, MAGEA6, MAK16, MAP7, MAPK1, MARCKS, MBOAT7, MCM2, MCM3, MCM4, MCM5, MCM6, MCM7, MRPL12, MRTO4, MSH2, MSH6, MTRR, MUC2, MXRA8, NARF,
NBL1, NCAPD3, NETO2, NLRP2, NME1, NNMT, NOL11, NOP2, NPTX1, NTRK2, NUAK1, NUP107, NUP155, NUSAP1, NVL, ODC1, OIP5, PAK1IP1, PBX3, PCDH17, PCLAF, PDGFD, PHF10, PLA2G4A, PLCXD1,
PLEKHA5, PLK1, PLXNA2, POLE2, PPOX, PPP1R3C, PPP4R1, PRC1, PRDX2, PRDX4, PRIM1, PSCA, PSMD12, PUDP, PUM3, RACGAP1, RANBP1, RAPGEF2, RBM34, RCAN2, RCN2, RGS5, RHOBTB3, ROBO1, RPL10,
RRS1, RTN2, SAMSN1, SCG2, SDC2, SEH1L, SERPINF1, SKP2, SLBP, SLC2A1, SLC6A3, SLC6A8, SMC4, SMYD2, SNTB2, SOWAHC, SPINK1, SPOCK2, SRM, SRSF1, STEAP3, SUPV3L1, TARDBP, TBCD, TENT4A,
THAP11, TLE1, TMEM158, TMEM176B, TOB1, TOP2A, TP53BP2, TPBG, TPPP3, TSPAN12, TSR1, TUBB2B, TXNDC9, TYMS, TYROBP, UBAC1, UBE2C, UNG, XPO7, YWHAH, ZMIZ1, ZNF395, ZWINT

Down-regulated or lower (246):
ABHD4, ADAMTS1, ADH1B, ALCAM, ALDH1A2, AMACR, AMDHD2, AOX1, APOD, ARHGEF3, ARL8B, ATOX1, ATP6V0E1, AZGP1, BAG3, BCL2A1, BIN1, BIRC3, C5AR1, C7, CADPS2, CAMLG, CAV1, CAVIN2, CCL18,
CD44, CD48, CD69, CDH13, CDK2AP2, CDKN1A, CEBPB, CERS6, CES1, CHRDL1, CLDN10, CLDN3, CLEC11A, COG7, COL18A1, COX7A1, COX8A, CRIP1, CST1, CST3, CSTA, CSTB, CTSB, CTSH, CXCL1,
CXCL13, CXCL2, CXCL3, CXCL5, CXCL8, CYP1B1, DCTN3, DDIT3, DEPTOR, DHRS7, DIO1, DSP, EDEM1, ENPP4, EPHX1, EYA2, F2R, F5, FBXO11, FCN1, FGFR4, FGR, FLNA, FMO2, FOLR1,
FOXC1, FPGS, G0S2, GABRP, GANAB, GM2A, GMDS, GPC4, GPR183, GPSM3, GRN, GSDME, GSTP1, GULP1, GYPC, HACD1, HAT1, HERC6, HERPUD1, HIGD2A, HMOX1, HS3ST3A1, IDI1, IFI27, IFIH1,
IFITM1, IL6ST, IRF7, IRF8, ISCU, ITGB3, KCNN4, KDELR3, KLHL24, KLK10, KLK11, KRT14, LAMP1, LAMP3, LCK, LCN2, LGR5, LRP10, LTBP3, LTF, LZTS3, MACROD1, MAGED1, MAGED2, MAP1LC3B,
MARCO, MCOLN1, ME1, MELK, MLPH, MMP1, MMP12, MMP7, MNDA, MPDZ, MPHOSPH8, MPO, MPPED2, MRPS16, MS4A3, MSX1, MYB, MYLK, MYO5A, MYO6, NAP1L3, NEBL, NEU1, NFIL3, NME5,
NOTCH1, NPC1, NPC2, NQO1, NR3C1, NRP1, NTS, NUCB1, OPTN, P2RX4, PAK1, PDE4DIP, PEBP1, PEG3, PELI2, PERP, PHACTR1, PHF11, PJA2, PLAUR, PLIN3, PLSCR4, PNKP, POLR2L, POMZP3,
PPP1R15A, PRDX1, PRKCQ, PRKD1, PROM1, PSAP, PYGB, QPCT, RAB11FIP1, RARRES1, RCBTB1, RDH11, RHOC, RPS6KA2, RRAS, RUBCNL, S100P, SAR1B, SAT1, SCD5, SCGB2A1, SELE, SERINC5, SERPINB7, SLC12A1,
SLC15A2, SLC1A1, SLC25A46, SLC35A3, SLC38A6, SLC44A4, SLC67A1, SLC7A11, SLPI, SNCA, SORBS2, SOX17, SQOR, SQSTM1, SRPX, STEAP1, STK26, SULT1C2, SUSD5, SYT1, TACSTD2, TANK, TARP, TBC1D9B, TCEAL2,
TFPI, TGM2, TLR4, TM4SF1, TMC5, TNFAIP2, TNFAIP3, TNFAIP8, TNFSF10, TPD52L1, TPM2, TSPAN8, TUBA4A, TYRP1, UGT2B28, VEGFC, VTCN1, WFDC2, WIF1, YPEL5, ZFP36
